Set: LJP006 A375 24H-BMS-345541-10
Species: Homo sapiens
Database: Enrichr library LINCS L1000 Chem Pert
Set type: genes differentially expressed after treatment with a drug or compound
Resource: https://clue.io/

Up-regulated or higher (110):
ACKR1, ACKR3, ADH1B, ADIRF, AEBP1, AKAP8L, APOLD1, AQP1, ASPN, ATF3, ATP1A2, BRD2, BTG2, C7, CCL19, CCL8, CCN1, CCN2, CCNA1, CD36, CD48, CD52, CELF2, CHGB, CILP,
CLDN5, CLIC5, CLU, CPE, CXCL13, CXCR4, DLX2, EGR1, EMP1, ENPP1, FABP4, FKBP5, FMO2, FOS, FOSB, FRY, FRZB, G0S2, GADD45A, GADD45B, GLUL, GNAI1, GPR183, GPX3, GUCY1A1,
H1-2, H2BC8, HLA-F, HLX, HMOX1, HOMER2, ID1, ID2, IFI27, IL7R, INSM1, ITM2A, JUN, JUNB, KLF10, KLF6, LAMP5, MAP2, MMP9, MT1E, MT1F, MT1M, MXRA5, MYC, NAP1L2,
NR4A1, NR4A3, OLFM1, PDE2A, PDE8B, PLA2G2A, PMAIP1, PPP1R15A, PTGS1, PTPRC, RARRES2, RGS1, RSAD2, SAT1, SERPINF1, SLC1A3, SLC2A3, SOX17, SPARCL1, SPON1, SPRY1, SRSF7, TCEAL2, TCF4, TEK,
THBS4, THY1, TLK2, TNFAIP3, TSPAN7, TXNIP, WIF1, WWP1, XIST, ZNF91

Down-regulated or lower (45):
POP4, EIF1AY, POLR2F, CYP1B1, TCN1, ADGRE5, DKK1, RXYLT1, MET, MELK, ETNK1, TIMM9, RASA1, ACOX2, RACGAP1, CLTA, HNMT, GABRP, CHEK2, LIMCH1, PPARG, DPYSL2, TOP2A, TM4SF1, SNAP23,
KYNU, PTPN12, IFI16, HMGA2, NT5E, IL13RA2, SMAD3, CLTC, ERBB3, PPP3CA, RPS4Y1, TMX4, NUSAP1, CDC20, HOXB7, DDX3Y, FNDC3B, NFATC3, TRAPPC3, COA3
